28d TRI
Rattus norvegicus, Enrichr library TG GATES 2020

Set type: genes differentially expressed in rat or human cells and tissues after a compound
Resource: https://toxico.nibiohn.go.jp/english/

Genes (54):
- Abcg8 (ATP binding cassette subfamily G member 8)
- Akr1c1 (aldo-keto reductase family 1, member C1)
- Akr7a3 (aldo-keto reductase family 7 member A3)
- Aldh1a1 (aldehyde dehydrogenase 1 family, member A1)
- Apoa4 (apolipoprotein A4)
- Bambi (BMP and activin membrane-bound inhibitor)
- Bckdhb (branched chain keto acid dehydrogenase E1 subunit beta)
- Clec4f (C-type lectin domain family 4, member F)
- CRXOS
- Csrp2 (cysteine and glycine-rich protein 2)
- Cyp1a2 (cytochrome P450, family 1, subfamily a, polypeptide 2)
- Cyp3a2 (cytochrome P450, family 3, subfamily a, polypeptide 2)
- Dguok (deoxyguanosine kinase)
- Ednra (endothelin receptor type A)
- Elapor1 (endosome-lysosome associated apoptosis and autophagy regulator 1)
- Ethe1 (ETHE1, persulfide dioxygenase)
- Fasn (fatty acid synthase)
- Gadl1 (glutamate decarboxylase-like 1)
- Gsta3 (glutathione S-transferase alpha 3)
- Gstm3 (glutathione S-transferase mu 3)
- Hmgn3 (high mobility group nucleosomal binding domain 3)
- Idi1 (isopentenyl-diphosphate delta isomerase 1)
- Klf4 (KLF transcription factor 4)
- Lgsn (lengsin, lens protein with glutamine synthetase domain)
- LOC100912602
- Lox (lysyl oxidase)
- Msra (methionine sulfoxide reductase A)
- Mtmr7 (myotubularin related protein 7)
- Nfkbiz (NFKB inhibitor zeta)
- Paqr9 (progestin and adipoQ receptor family member 9)
- Pklr (pyruvate kinase L/R)
- Pm20d2 (peptidase M20 domain containing 2)
- Pnpla3 (patatin like domain 3, 1-acylglycerol-3-phosphate O-acyltransferase)
- Poteml2 (POTE ankyrin domain family member M like 2)
- Prnp (prion protein)
- Prss32 (protease, serine, 32)
- Ptprf (protein tyrosine phosphatase, receptor type, F)
- Ptprs (protein tyrosine phosphatase, receptor type, S)
- Rprm (reprimo, TP53 dependent G2 arrest mediator homolog)
- RT1-CE1 (RT1 class I, locus1)
- Rt1-ec2 (RT1 class Ib, locus EC2)
- RT1-T24-4 (RT1 class I, locus T24, gene 4)
- Scd (stearoyl-CoA desaturase)
- Slc22a8 (solute carrier family 22 member 8)
- Slco1a6 (solute carrier organic anion transporter family, member 1a6)
- Spin2b (spindlin family member 2B)
- Sqle (squalene epoxidase)
- Tmem144 (transmembrane protein 144)
- Tmem62 (transmembrane protein 62)
- Tom1l2 (target of myb1 like 2 membrane trafficking protein)
- Ube3al1 (ubiquitin protein ligase E3A like 1)
- Ugt2b1 (UDP glucuronosyltransferase 2 family, polypeptide B1)
- Ugt2b34l1 (UDP glucuronosyltransferase 2 family, polypeptide B34 like 1)
- Vnn1 (vanin 1)
